Organism: Homo sapiens
Source: Harmonizome dataset LINCS L1000 CMAP Signatures of Differentially Expressed Genes for Small Molecules
Set type: small molecule perturbation
Association: gene-small molecule associations by differential expression of gene following small molecule perturbation
Measurement: gene expression by L1000 assay

Increased expression (12):
CAPG, HOOK2, CNPY3, ANK3, CD44, SOX11, ADAMTS5, TRIP6, CHI3L1, HPGD, CYB5A, DEFB1

Decreased expression (14):
- 1060P11.3
- AKAP12 (A-kinase anchoring protein 12)
- ATP2A3 (ATPase sarcoplasmic/endoplasmic reticulum Ca2+ transporting 3)
- CPE (carboxypeptidase E)
- GLIPR1 (GLI pathogenesis related 1)
- IFI27 (interferon alpha inducible protein 27)
- MGLL (monoglyceride lipase)
- MSMB (microseminoprotein beta)
- RGS5 (regulator of G protein signaling 5)
- RHOBTB3 (Rho related BTB domain containing 3)
- SERPINA1 (serpin family A member 1)
- SERPINE1 (serpin family E member 1)
- SORL1 (sortilin related receptor 1)
- SPOCK1 (SPARC (osteonectin), cwcv and kazal like domains proteoglycan 1)

Set: BRD-K26756394_VE821_A549_24_h_3.33_um
